Gene list: Encorafenib_NCI-H460
Species: Homo sapiens
Database: Harmonizome dataset Tahoe Therapeutics Tahoe 100M Perturbation Atlas
Description: Encorafenib perturbation in NCI-H460 cell line (Tahoe Therapeutics)
Set type: drug perturbation
Association: gene-drug perturbation associations by differential expression of gene following drug perturbation
Measurement: gene expression by RNA-seq

Increased expression (100):
- TRIO (trio Rho guanine nucleotide exchange factor)
- HERC4 (HECT and RLD domain containing E3 ubiquitin protein ligase 4)
- CDH11 (cadherin 11)
- MYOF (myoferlin)
- MYC (MYC proto-oncogene, bHLH transcription factor)
- WARS1 (tryptophanyl-tRNA synthetase 1)
- KYNU (kynureninase)
- SPTBN1 (spectrin beta, non-erythrocytic 1)
- PDE4D (phosphodiesterase 4D)
- CRIM1 (cysteine rich transmembrane BMP regulator 1)
- PDE10A (phosphodiesterase 10A)
- EEF2 (eukaryotic translation elongation factor 2)
- PSD3 (pleckstrin and Sec7 domain containing 3)
- GBE1 (1,4-alpha-glucan branching enzyme 1)
- DST (dystonin)
- FAT1 (FAT atypical cadherin 1)
- ABL2 (ABL proto-oncogene 2, non-receptor tyrosine kinase)
- PDE3A (phosphodiesterase 3A)
- CHD1 (chromodomain helicase DNA binding protein 1)
- PLCB4 (phospholipase C beta 4)
- CTNNA1 (catenin alpha 1)
- ANTXR1 (ANTXR cell adhesion molecule 1)
- COL5A2 (collagen type V alpha 2 chain)
- TMEM178B (transmembrane protein 178B)
- PDLIM5 (PDZ and LIM domain 5)
- CD109 (CD109 molecule)
- RASAL2 (RAS protein activator like 2)
- TBXT (T-box transcription factor T)
- KIF16B (kinesin family member 16B)
- CDH13 (cadherin 13)
- FN1 (fibronectin 1)
- MAP7 (microtubule associated protein 7)
- AGTPBP1 (ATP/GTP binding carboxypeptidase 1)
- LAMC1 (laminin subunit gamma 1)
- PM20D1 (peptidase M20 domain containing 1)
- DYNC1H1 (dynein cytoplasmic 1 heavy chain 1)
- MARCHF1 (membrane associated ring-CH-type finger 1)
- SLC44A1 (solute carrier family 44 member 1)
- COL8A1 (collagen type VIII alpha 1 chain)
- CDC42BPA (CDC42 binding protein kinase alpha)
- NEK7 (NIMA related kinase 7)
- NRXN3 (neurexin 3)
- CTIF (cap binding complex dependent translation initiation factor)
- ZEB2 (zinc finger E-box binding homeobox 2)
- DPP10 (dipeptidyl peptidase like 10)
- CLIP1 (CAP-Gly domain containing linker protein 1)
- HMGCS1 (3-hydroxy-3-methylglutaryl-CoA synthase 1)
- ADGRD1 (adhesion G protein-coupled receptor D1)
- ATAD2B (ATPase family AAA domain containing 2B)
- TUSC3 (tumor suppressor candidate 3)
- FNIP1 (folliculin interacting protein 1)
- ZNF804A (zinc finger protein 804A)
- CADM2 (cell adhesion molecule 2)
- PALLD (palladin, cytoskeletal associated protein)
- FBXL7 (F-box and leucine rich repeat protein 7)
- SPAG9 (sperm associated antigen 9)
- SLC38A2 (solute carrier family 38 member 2)
- PDE1C (phosphodiesterase 1C)
- ZMIZ1 (zinc finger MIZ-type containing 1)
- EGR1 (early growth response 1)
- IARS1 (isoleucyl-tRNA synthetase 1)
- UTY (ubiquitously transcribed tetratricopeptide repeat containing, Y-linked)
- ERBIN (erbb2 interacting protein)
- CLU (clusterin)
- IFIT3 (interferon induced protein with tetratricopeptide repeats 3)
- NT5E (5'-nucleotidase ecto)
- SCD (stearoyl-CoA desaturase)
- PCMTD1 (protein-L-isoaspartate (D-aspartate) O-methyltransferase domain containing 1)
- SNCA (synuclein alpha)
- RETREG1 (reticulophagy regulator 1)
- NFE2L1 (NFE2 like bZIP transcription factor 1)
- SLC7A11 (solute carrier family 7 member 11)
- SQSTM1 (sequestosome 1)
- STC2 (stanniocalcin 2)
- CTNNAL1 (catenin alpha like 1)
- CARD16 (caspase recruitment domain family member 16)
- GARS1 (glycyl-tRNA synthetase 1)
- ZFYVE16 (zinc finger FYVE-type containing 16)
- FTH1 (ferritin heavy chain 1)
- ENAH (ENAH actin regulator)
- PTEN (phosphatase and tensin homolog)
- ERO1A (endoplasmic reticulum oxidoreductase 1 alpha)
- CTBP2 (C-terminal binding protein 2)
- ESYT2 (extended synaptotagmin 2)
- RAD51B (RAD51 paralog B)
- JMJD1C (jumonji domain containing 1C)
- FLRT2 (fibronectin leucine rich transmembrane protein 2)
- ZC3H11A (zinc finger CCCH-type containing 11A)
- TGFBR1 (transforming growth factor beta receptor 1)
- CD55 (CD55 molecule (Cromer blood group))
- ABLIM1 (actin binding LIM protein 1)
- PCDH15 (protocadherin related 15)
- RAPH1 (Ras association (RalGDS/AF-6) and pleckstrin homology domains 1)
- RBMS3 (RNA binding motif single stranded interacting protein 3)
- TSC22D1 (TSC22 domain family member 1)
- TXNRD1 (thioredoxin reductase 1)
- CACNA2D3 (calcium voltage-gated channel auxiliary subunit alpha2delta 3)
- EIF5 (eukaryotic translation initiation factor 5)
- RNF19A (ring finger protein 19A, RBR E3 ubiquitin protein ligase)
- FLNA (filamin A)

Decreased expression (100):
GAPDH, PTMA, TPT1, PITPNC1, RPS6, TMSB10, RPLP1, HSP90B1, HSPA5, RPS24, VIM, ADAMTS6, RPL35A, EFNA5, RPL34, STC1, RPL37A, AGAP1, RPS29, RPL31, MCL1, RPS23, RPS19, RPS27A, RPL26,
FTL, RPS25, MAML3, RPL19, SEMA3A, RPL12, RPS13, RPL9, RPL11, RPL38, RPS8, HLA-B, INHBA, RPL36A, RPS21, RPLP2, ACTG1, NALF1, NRCAM, WSB1, SOX4, VCL, GNAS, SPOCK1, RPS27,
PRKN, EPB41L3, RPL23, RPL36, RPL13A, MAP3K20, RPL37, RPL35, RPL7A, FNDC3B, MDM2, RPS3, BMERB1, UNC5D, NPAS2, RPS16, GLIS3, GDA, RPS10, RPL17-C18orf32, EIF1, OGA, RPS14, TFPI2, RPS11,
NUCKS1, MAP4K4, PCBP3, RPL28, S100A10, RPS12, RPL32, PDGFA, RPLP0, HLA-A, KPNB1, NCKAP5, RPL8, DHRSX, ZC3HAV1, THSD4, RPS15, ISG15, GLCCI1, GOLGA4, TAF15, HNRNPU, CENPF, SLC7A2, RPL27A
